Organism: Homo sapiens
Source: CM4AI KOLF21J CRISPRi Gene Perturbation Atlas, Harmonizome

Up-regulated genes (281):
A1CF, AADACL4, ACE, ACKR4, ACSL1, ACSM4, AGL, AKTIP, ALDOB, ALG10B, ALOX5AP, ANKRD61, ANO3, ARGFX, ARHGEF15, ARHGEF26, ATP12A, ATP13A3, ATP6V1G2, AZIN2, BARD1, BASP1, BBS1, BRINP3, BTBD19,
BTNL2, C11orf42, C19orf67, C1QTNF9B, C3orf80, C4orf50, C5AR1, CABP7, CARMIL1, CASKIN2, CBX8, CCNT2, CD200R1L, CD247, CD300LF, CD300LG, CDHR5, CEACAM19, CEP295NL, CFAP161, CHIC2, CHIT1, CHRDL2, CIMAP1D, CLCF1,
CLDN5, CLEC19A, CLRN1, CLUL1, COL14A1, COL17A1, CPA2, CPA6, CRHR1, CRX, CRYBB2, CSDC2, CXCR5, CYP2B6, CYP2C8, CYP2E1, DAND5, DAW1, DIO2, DNAAF1, DNASE1L2, DSG3, DYNLT5, EDN1, EFCAB9,
EFCC1, ETNPPL, FAM81B, FBXO32, FBXO7, FGF10, FNDC8, FOXR1, GABRB1, GABRQ, GAD2, GAGE10, GALR3, GARIN5B, GBP1, GFAP, GFRA3, GGN, GJD2, GLRA1, GNAT2, GNRH2, GOLGA8N, GPR12, GPR183,
GSTA2, GSTT4, GYS2, HGD, HLA-G, HSPA4L, IHH, IL17B, IL2RB, INPP5A, IQSEC3, ITGAD, ITGB3, ITGB7, KCNA3, KCNA6, KCNF1, KCNK3, KIDINS220, KIF12, KIF19, KIFC2, KLHL10, KMT2E, LEF1,
LGALS7B, LMNTD1, LMOD2, LOC114841035, LRG1, LRRC56, LY6L, LYPD6B, MAMLD1, MAP7, MCHR1, MEIOC, MGAM, MGAT5, MINDY4B, MLANA, MRPL1, MSANTD5, MSH3, MSLN, MST1R, MXRA5, MYL10, MYLK2, MYOT,
NCF4, NELL1, NKPD1, NOD2, NOL9, NOTCH2NLR, NOXO1, NPC1L1, NPR2, NPY2R, NRAP, NRIP2, NT5C1A, NUTM2G, NXPH2, OOSP1, OPRL1, OR2AT4, OR3A2, OR52N5, OR56A3, OR5B3, OR7D2, OSCAR, PABPN1L,
PADI3, PASD1, PAX5, PCDHA1, PCDHA2, PCDHB14, PCDHB6, PEX16, PGBD5, PLA2G5, POLL, POLR3C, PRAM1, PRB1, PROB1, PRPH2, PRRT4, PRSS23, PSD2, PTCRA, PTGFR, PTPRB, PXT1, RAB7B, RAD9B,
RASA4B, RBM20, REN, RHAG, RIMOC1, RLBP1, RNASE1, RNF11, ROPN1L, RSPRY1, RTL5, RUFY4, SAMD11, SCNN1B, SCUBE3, SDR42E2, SEMG1, SERPINA10, SERPINA12, SERPINC1, SERPIND1, SERTM1, SIGLEC15, SIX6, SLC12A3,
SLC22A4, SLC23A3, SLC25A27, SLC2A2, SLC35G5, SLC5A7, SPAG6, SPI1, SPIN3, SRD5A3, SREBF2, STX11, TAL2, TAS2R19, TBPL2, TBX6, TCAP, TDRD6, TEX11, THEMIS, THSD1, TIPE2, TLN1, TLR8, TM4SF20,
TMEM116, TMEM132E, TMEM236, TMEM238L, TMEM89, TMPRSS11F, TNKS2, TRIO, TRPC4AP, TTLL13, TTLL9, TTR, TUBA3D, UBE2E2, UBE2L5, UPK1A, UPP2, VEGFD, VPREB3, VPS26A, VWC2L, WDR64, WDR75, XCL1, XKR9,
ZMYND10, ZNF280C, ZNF500, ZNF582, ZNF768, ZNF831

Silenced gene: AKIRIN2
